N-Myc Lens Growth Terminal GSE94061 1
Mus musculus, Enrichr library RNAseq Automatic GEO Signatures Mouse

Study: GSE94061
Set type: genes differentially expressed between conditions of a GEO RNA-seq study

Up-regulated or higher (250):
Bicdl1, Fam193b, Tns3, Mdk, Speg, Cdon, Apc2, Dclk2, Btbd17, Trp53i11, Slc16a2, Lamb2, Niban2, Dync1i1, Pdgfrb, Chst15, Tfap2b, Upp1, Hs3st1, Grn, Dip2a, Hsd17b11, Pcdh1, Tnni3, Nfatc1,
Atp1b1, Pcdh7, H2ac11, Unc5c, Col2a1, Gm28635, Dcc, Sdk1, Gucy1a1, Nos1ap, St6gal1, Arhgap33, Capn1, Bgn, Atrnl1, Lmtk3, Samd14, Mllt6, Dpysl3, Pcsk5, Entpd3, Gpr153, Lmx1b, Olfm1, Pnma5,
Mtus1, Plxnb1, Gm10254, Lrp1, Adgrb2, Gas1, Jund, Gm44503, Ano1, Itgb1bp2, Pla2g4b, Aldh1a2, Dnaaf9, Lrrn2, Sema3f, Adamtsl4, Gpc1, Gm7336, Rpl36-ps3, Lrrc4, Piezo1, Mn1, Ldhb, Tmem132c, Enc1,
Dtx4, Agrn, Abca13, Lama3, Kalrn, Scrn1, Ucp2, Ier5l, Ecm1, Ephb3, Tnfrsf23, Usp49, Ngfr, Phc2, Ptk7, Dlg5, Lrrc4b, Brpf3, Mfsd12, Nrp2, Fgd6, Adam12, Mt1, Slco3a1, Bcl11a,
Sulf2, Ackr3, Itpripl2, Zfp219, Lrp5, Arhgap20, Gnb2, Wnt7a, Itga5, Sntb1, Col12a1, St8sia1, Megf8, Cacnb3, H2bc7, Fmnl3, Fndc3c1, Apba2, Rgs12, Inppl1, Arhgef17, Tenm4, Ptprz1, Pgghg, Setd1b,
Dach1, Syne2, Cacng4, Sag, Flrt1, Src, H4c8, Kpna2rt, Col23a1, Cpne2, Col18a1, Cped1, Dgkz, Fgfr1, Pianp, Apoe, H3c7, Slc8a1, Plxnc1, Gpr179, Bcam, Pdzrn3, Plekhg2, Rbpms2, Srgap3,
Lrrn1, Ednra, Cnksr2, Cdh11, Pcdh8, Nkd2, Fads3, Apba1, Fbxo44, Ryr3, Wnk2, Txnip, Itga2, Nr3c2, Arap1, Cdc42ep4, Col13a1, Map1a, Tle1, Zfp423, Wdr86, Ephb1, Fam171a2, Kif26a, Dnah2,
Cnn2, Otx1, Sema4c, Ptgfr, Ptprt, Iqgap2, Ace, Ahdc1, Dgkg, Zbtb4, Notch1, Myo10, Adcy1, Gm45234, St3gal1, Gnb4, Chpf2, Thbs3, H4c17, Dchs1, Ptn, Septin5, Nlgn1, Pear1, Col9a2,
Cacna1d, Zfp36l1, Col8a2, Rdh10, Pgam1-ps2, Sbk1, Igf2r, Kif26b, Gm5784, Sipa1l2, Amigo3, Pag1, Cep170b, Tinagl1, Dab2ip, Atxn1, H3c13, Zfp467, Gm13394, Nav3, Plagl1, H3c15, Ccdc80, Flvcr2, Adra2c,
Zfp503, Nr2f1, Reln, Plppr3, Fgd5, Pcdhgc3, Hdac7, Col7a1, Rgs3, Ptms, Dkk2, Dll1, Fbn2, Slc6a8, Ltbp1, Sdc1, Zfhx3, Nacc2, Aebp1, Ephb2, Smurf1, Rab43, Crabp2, Zxda, Piezo2

Down-regulated or lower (250):
Abce1, Actr6, Adam10, Add2, Akr1b1, Aldh18a1, Ammecr1, Aox4, Asb9, Asns, Atic, Atp13a5, Atp8a2, B3gnt5, Bcat1, Bfsp1, Bpnt1, Brcc3, Btaf1, Cald1, Capn3, Caprin2, Carnmt1, Casp7, Ccdc117,
Ccng1, Cct2, Cct3, Cct5, Cct7, Cct8, Cd2ap, Cdc73, Chchd4, Chordc1, Clxn, Cnbp, Cnrip1, Cops2, Coro2b, Cox5a, Cpeb1, Cpt2, Crygf, Csde1, Ctps1, Cyyr1, Dars1, Dnajc2, Dnase2b,
Dnm1l, Dpp8, Dzip3, Eef1a1, Eef2, Eif1a, Eif2s1, Eif3a, Eif4a1, Eif5, Eif5a, Eif5b, Ell2, Entpd1, Eola1, Epb41, Eprs1, Erhrt-ps, Ermap, Exoc5, Gabarapl1, Gadd45b, Gapdh, Gars1, Ggct,
Gje1, Gls, Cycs, Gm38393, Gm6710, GM9747, Gnl3, Gtpbp4, Hbs1l, Hectd1, Hlcs, Hltf, Hsp90ab1, Hspa4, Hspa9, Hspd1, Iars1, Ide, Ints6, Ipo4, Ipo7, Jpt2, Kcnj6, Kdm3a, Kif5c,
Kmt5a, Knop1, Lap3, Larp4, Lenep, Lgi2, Lin7a, Lrtm1, Memo1, Mif, Atr, Mmachc, Mrpl50, Mrps26, mt-Atp8, mt-Nd2, mt-Nd3, mt-Nd4, mt-Nd5, mt-Nd6, Mthfd1l, Mtpn, Mtrr, Mturn, Mycn,
Myo18b, Myo7b, Naa15, Naa30, Ndrg1, Ndufs3, Nif3l1, Nlrc5, Nme1, Nme2, Nop58, Nrdc, Nsun2, Nucleolin, Lnpk, Orc2, Osbp2, Osbpl11, P4ha1, Pa2g4, Pabpc1, Pabpc4, Paics, Pakap, Pam16l,
Pdlim1, Peli1, Pgam1, Pgap2, Pgk1, Pgk1-rs7, Pilra, Pitrm1, Pkp2, Poln, Ppip5k2, Prdm16, Prkaa2, Prkab2, Psmd1, Psmd14, Ptcd3, Ptges3-ps, Ptp4a1, Lars1, Pygm, Rab39b, Rars1, Rbm25, Reep6,
Retreg3, Rlim, Rnf113a1, Rnf187, RP23-325D10.3, Rpl21, Rpl34, Rpl5, Rps13-ps1, Rps13-ps6, Rps20, Rsl1d1, Rtkn2, Samtor, Sar1b, Scamp5, Scn11a, Scnn1b, Seh1l, Sfxn1, Shc4, Sinhcaf, Slc20a2, Slc31a1, Slc46a3,
Sms, Smyd2, Snx22, Snx5, Spa17, Spryd4, Spryd7, Ssr3, St18, Stk39, Strap, Syk, Syn2, Syncrip, Tars1, Tdrd7, Tdrkh, Tfrc, Thop1, Timcc, Timm23, Timp4, Tmem33, Tmem40, Tmem47,
Tmod1, Tmod2, Tmprss11e, Tob1, Tomm20, Tubb4a, Ube2d3, Ube2q2, Ube3a, Unc13c, Usp16, Utp18, Vma21, Wdr43, Wdr75, Xpot, Ybx3, Zbtb7b, Zfp1003, Zfp654, Zfp932, Zfp940, Zfp982, Znf41-ps, Znrf2
